Gene list: CPC014 MCF7 24H-BRD-A20697603-10.0
Species: Homo sapiens
Database: Enrichr library LINCS L1000 Chem Pert
Set type: genes differentially expressed after treatment with a drug or compound
Resource: https://clue.io/

Up-regulated or higher (133):
AASS, ADH5, ADRA1A, AICDA, AK2, AKR1B1, ANKRA2, ANXA2P1, APEH, ARID4A, AURKA, BHMT, BTD, CACNA2D2, CAPG, CCDC144A, CCKAR, CCL17, CCL25, CCR9, CDHR1, CEP68, CEP76, CFH, CLU,
CNPPD1, CNTNAP2, COL4A3, CPSF6, CRAT, CRBN, CRISP1, CZIB, DBI, DDX31, DDX4, DICER1, DKFZP434A062, DNMT3L, DST, DTL, EDEM3, ELAC2, ENDOU, ENSA, EPOR, EPS8, ERLIN1, ETV2, FAM234B,
FBXO24, FOSL2, FOXRED2, FSCN1, GAPDH, GPC1, GUCY1B2, GUF1, GYG2, HIC2, HLA-DRB4, HNF4G, HSD17B11, HSP90B1, HSPH1, HUS1, IFNA2, IFT122, IGHM, IKBKB, IL16, INF2, ING1, IQGAP1, ISYNA1,
ITGA4, ITGA5, ITGA6, KATNA1, KLHL26, KNL1, KRT34, LIMCH1, LMO4, LMX1B, LOC100499177, LOX, LOXL1, MAP3K3, MAU2, MBD2, MBNL1, MCTP1, MELK, MIA2, MIS18A, MLNR, MPIG6B, MSX1, MVB12B,
NEUROG3, NOP14-AS1, NPBWR2, NR0B1, NR0B2, OTOF, PKP3, PLS1, PNMA2, PPP6R1, PRPF18, PTGES, PTK2B, RAB14, RBMS1, RITA1, SH3BP5, SMC1A, SPACA9, STIMATE, TBC1D1, TBC1D9B, TFPI, TLCD3A, TWF2,
UBQLN2, VWA7, WASHC3, ZNF586, ZWILCH, ZWINT, ZXDB, ZXDC

Down-regulated or lower (159):
GATA3 GFI1B CENPA ASMT ETF1 BID GZMH AMD1 ZC2HC1C CNOT4 CCR4 ST3GAL5 CHAD CRYAB PSME2 TJP1 BMP2 DNPH1 BBS7 CD3G SLC25A46 HLA-DRA DNAJC4 CACNA1I MTCL1
GRK3 CD84 ARHGAP35 MYL9 DOK2 FN3K CRYBB1 CACNG2 IKBKB CD4 CD47 CEND1 APOE NR4A3 DSP ARID5B KYAT3 MSH6 FGF14 ELK4 FN1 HLA-DMA ANXA2P3 CASP2 BRD3
ELAVL1 BCL6 TIMM17B IHH AHCYL2 DOT1L DOK4 DYRK4 FRZB CES3 DDX27 MIF ADAM5 CAPN2 FKBP4 LSR CYP1A1 KIFBP STAT5B DYNLL1 LAGE3 SRC AANAT SKP1 CHIC2
ERBB2 GPR161 CD7 PPP1R13B ADAM3A HNRNPL DCP1A RPS6KA1 BTN3A1 POP4 CCDC40 CCDC92 CD207 FERMT2 FXR1 BAD ACTB ASGR2 CMA1 KNOP1 ALDH3B1 ALDH6A1 ATP2A3 DPY19L2P2 FAM163A
NR1H2 GJB3 CALM3 CDC14A DHRS7B CADM4 PTPRK EBP GRB10 CASP10 DAXX DEGS1 PTK2 ANKRD13C-DT ALDOC ID2 EFCAB14 SATB1 ACTR5 CD40 TRAPPC6A FBRS ESS2 MNAT1 ODAD2
ATP6V0C NTRK2 PIGB CDKL5 GOLGB1 CCDC33 DCTN1 NET1 DBP PYGL MLLT11 AASDHPPT ASB1 TGFBR2 FBXO11 FLJ11292 DENND3 LINC01565 AQP4 OXCT1 ERG28 GAR1 HYOU1 ARHGDIB DIMT1
RRN3 DNASE2 HOMER3 PLK1 FAM120A SHB FGFR1 DUSP3 C2CD2
